KIAA2026
Homo sapiens, CM4AI KOLF21J CRISPRi Gene Perturbation Atlas, Harmonizome

Up-regulated genes (247):
TSPAN17, DNAJB11, ATF7IP, AVP, SSH2, DISP1, PRRX1, PTPRT, RNF224, PRDM6, AGMAT, KCNA6, FABP1, CEACAM16, RFLNB, LOX, PRDM7, BTC, CELF3, KIAA1210, SPMAP1, ANKFN1, CPSF1, P2RX1, DDN,
MUSK, CELF6, XCL1, RBP3, HHIPL2, IGFBP1, SOSTDC1, GFRAL, ANKRD62, SPINT4, GDNF, CCR8, IGFL2, SERINC4, CLIC6, ESR1, HLA-DRB5, CFP, LGALS9, NRN1, VAX1, SEC23IP, GMFG, FGF17, WDR55,
KRT39, SLC32A1, PTPA, TIMM23B, MATN4, TLE6, KLRD1, CNPY3, FGF9, ANKRD12, IRAK4, DOK2, CHRNA6, KRT77, KISS1R, CARNS1, KCNS3, CYP11B2, CFAP276, GOLGA6A, OR5B12, EPHB3, PGM5, NIPAL4, ARL5C,
WNT16, SPHK2, EVI2A, TAPBPL, SPG7, PAX5, KCNA5, G0S2, UGT1A8, HLF, FAM3C, RNF183, DIO3, GOLGA8T, TNFSF4, ATOH8, DUOXA1, RGPD3, PTCRA, SEZ6L, TRIM77, TAS2R13, TMEFF2, ITGA10, CMPK2,
SHE, CHTF8, FER1L6, CEACAM6, DNAAF8, CSAG3, MYO7B, GARIN6, JHY, TIMM22, SLC6A17, RASAL3, IRX1, RHOT1, AHR, OAS2, NUTM2D, SLC6A13, FRMD7, CCNB3, ZNF727, LMNTD1, PHF24, IL10, BLOC1S3,
CRYBB2, ALDH3A1, PKIB, COX8C, CARD9, SOST, VIL1, ABO, THOC1, ARL13A, ADAMTSL5, EMID1, KLF2, SLC28A2, MMP3, C8orf90, KCNJ4, ADAT1, C1orf162, ERFL, ASB9, SLC22A13, F13A1, SLC12A2, LDLRAD3,
FAM216B, PCDHB6, MYBPHL, AKR1B15, CFAP184, AHSG, PITX2, AGO4, TECTB, SEPTIN14, PTH1R, AXDND1, CDH5, MNX1, TM4SF20, HNF1A, PLA2G2D, CFAP99, OTOF, ROBO4, F2RL2, OLIG3, CTXND1, AMIGO1, CDS2,
ETNK1, ZAP70, SLC7A4, RAB25, IL5, ST18, FOXA2, PKD2L1, PIGV, DLX4, CNTNAP1, MEP1B, ANKRD30A, SLC38A8, EXOSC3, MAEL, GPR26, PAX3, PHOSPHO1, CIBAR2, TBC1D28, CELA2A, IL17B, TMEM52B, ELFN2,
DOCK10, HSD17B13, INSL6, PAX6, TTC16, PECAM1, EDN3, ADAM2, ASIC4, PRSS55, PSAPL1, DAPL1, TRIM42, CXCR6, MLC1, OCSTAMP, ASB4, GPRC5D, BIN2, EML1, BCL2L12, JAG2, ITGB7, A1CF, HAPLN2,
OXT, RAET1E, HS3ST6, GNAT3, TLCD5, SLC12A3, PWWP2A, TCP11, PCDHA1, ZNF521, KLHDC7A, DRICH1, CEMP1, FRG1, GJB3, CFAP107, PSG3, EIF1AD, FAM167A, MYOM3, ZSCAN5B, KHDC3L
